# citiolone-3836

Organism: Homo sapiens
Source: Harmonizome dataset CMAP Signatures of Differentially Expressed Genes for Small Molecules
Set type: small molecule perturbation
Association: gene-small molecule associations by differential expression of gene following small molecule perturbation
Measurement: gene expression by microarray

Increased expression (99):
- NAB2 (NGFI-A binding protein 2)
- GADD45G (growth arrest and DNA damage inducible gamma)
- RABEP2 (rabaptin, RAB GTPase binding effector protein 2)
- PTMS (parathymosin)
- KCNJ5 (potassium inwardly rectifying channel subfamily J member 5)
- SP1 (Sp1 transcription factor)
- ALDH4A1 (aldehyde dehydrogenase 4 family member A1)
- MYL4 (myosin light chain 4)
- TRA2A (transformer 2 alpha homolog)
- SFRP4 (secreted frizzled related protein 4)
- SLC23A2 (solute carrier family 23 member 2)
- DIO2 (iodothyronine deiodinase 2)
- SAYSD1 (SAYSVFN motif domain containing 1)
- CACNB2 (calcium voltage-gated channel auxiliary subunit beta 2)
- ASAP3 (ArfGAP with SH3 domain, ankyrin repeat and PH domain 3)
- DUSP1 (dual specificity phosphatase 1)
- CD34 (CD34 molecule)
- EFNB3 (ephrin B3)
- CUL7 (cullin 7)
- MIR9-1HG (MIR9-1 host gene)
- TCN1 (transcobalamin 1)
- PLAGL2 (PLAG1 like zinc finger 2)
- PHF14 (PHD finger protein 14)
- ARC (activity regulated cytoskeleton associated protein)
- ANGPTL2 (angiopoietin like 2)
- IFITM1 (interferon induced transmembrane protein 1)
- AFF2 (ALF transcription elongation factor 2)
- TLE1 (TLE family member 1, transcriptional corepressor)
- IL12A (interleukin 12A)
- ZNF506 (zinc finger protein 506)
- IFT27 (intraflagellar transport 27)
- C11orf16 (chromosome 11 open reading frame 16)
- PIK3IP1 (phosphoinositide-3-kinase interacting protein 1)
- SLC16A3 (solute carrier family 16 member 3)
- TRBC1 (T cell receptor beta constant 1)
- KLHL22 (kelch like family member 22)
- CAPZB (capping actin protein of muscle Z-line subunit beta)
- POU5F1B (POU class 5 homeobox 1B)
- CD6 (CD6 molecule)
- CPA4 (carboxypeptidase A4)
- DHX34 (DExH-box helicase 34)
- NUMA1 (nuclear mitotic apparatus protein 1)
- ESR1 (estrogen receptor 1)
- CLEC2B (C-type lectin domain family 2 member B)
- CCL21 (C-C motif chemokine ligand 21)
- TP63 (tumor protein p63)
- TICAM1 (TIR domain containing adaptor molecule 1)
- NIPAL2 (NIPA like domain containing 2)
- PML (PML nuclear body scaffold)
- TBC1D22B (TBC1 domain family member 22B)
- CNTNAP2 (contactin associated protein 2)
- INHBC (inhibin subunit beta C)
- NUP214 (nucleoporin 214)
- GSTA1 (glutathione S-transferase alpha 1)
- DYRK1A (dual specificity tyrosine phosphorylation regulated kinase 1A)
- KRT9 (keratin 9)
- SAMD4B (sterile alpha motif domain containing 4B)
- CIITA (class II major histocompatibility complex transactivator)
- AGAP2 (ArfGAP with GTPase domain, ankyrin repeat and PH domain 2)
- LMAN1 (lectin, mannose binding 1)
- IRS4 (insulin receptor substrate 4)
- POM121 (POM121 transmembrane nucleoporin)
- H2AC4 (H2A clustered histone 4)
- PTGER4 (prostaglandin E receptor 4)
- ARSD (arylsulfatase D)
- DPY19L2P2 (DPY19L2 pseudogene 2)
- RXRB (retinoid X receptor beta)
- GNG7 (G protein subunit gamma 7)
- LHX2 (LIM homeobox 2)
- SEMA4G (semaphorin 4G)
- OGFOD2 (2-oxoglutarate and iron dependent oxygenase domain containing 2)
- OGFR (opioid growth factor receptor)
- CD1E (CD1e molecule)
- KANK1 (KN motif and ankyrin repeat domains 1)
- PPFIBP1 (PPFIB scaffold protein 1)
- POFUT1 (protein O-fucosyltransferase 1)
- RASGRF1 (Ras protein specific guanine nucleotide releasing factor 1)
- MMP16 (matrix metallopeptidase 16)
- ITGAM (integrin subunit alpha M)
- A4GALT (alpha 1,4-galactosyltransferase (P1PK blood group))
- GRIP2 (glutamate receptor interacting protein 2)
- NHERF2 (NHERF family PDZ scaffold protein 2)
- SULT4A1 (sulfotransferase family 4A member 1)
- AFDN (afadin, adherens junction formation factor)
- RRN3P1 (RRN3 pseudogene 1)
- TMLHE (trimethyllysine hydroxylase, epsilon)
- RASA3 (RAS p21 protein activator 3)
- CROCCP3 (CROCC pseudogene 3)
- MNMIP1 (manchette microtubule inner protein 1)
- GPR176 (G protein-coupled receptor 176)
- ADGRB1 (adhesion G protein-coupled receptor B1)
- PIP5K1A (phosphatidylinositol-4-phosphate 5-kinase type 1 alpha)
- IL17RC (interleukin 17 receptor C)
- IFI6 (interferon alpha inducible protein 6)
- HTR6 (5-hydroxytryptamine receptor 6)
- PLK3 (polo like kinase 3)
- TAF6L (TATA-box binding protein associated factor 6 like)
- CCNK (cyclin K)
- SRSF7 (serine and arginine rich splicing factor 7)

Decreased expression (97):
- AKR1B1 (aldo-keto reductase family 1 member B)
- S100A9 (S100 calcium binding protein A9)
- FILIP1L (filamin A interacting protein 1 like)
- CHRM3 (cholinergic receptor muscarinic 3)
- H1-5 (H1.5 linker histone, cluster member)
- UNC119 (unc-119 lipid binding chaperone)
- NEK11 (NIMA related kinase 11)
- SNAPC2 (small nuclear RNA activating complex polypeptide 2)
- C5AR2 (complement C5a receptor 2)
- ZFP69B (ZFP69 zinc finger protein B)
- MTA2 (metastasis associated 1 family member 2)
- NPTX1 (neuronal pentraxin 1)
- A1CF (APOBEC1 complementation factor)
- BST2 (bone marrow stromal cell antigen 2)
- SLC2A8 (solute carrier family 2 member 8)
- ZNF286A (zinc finger protein 286A)
- SH3TC1 (SH3 domain and tetratricopeptide repeats 1)
- CWC25 (CWC25 spliceosome associated protein)
- GPR21 (G protein-coupled receptor 21)
- NFKBIL1 (NFKB inhibitor like 1)
- BGLAP (bone gamma-carboxyglutamate protein)
- IFNA14 (interferon alpha 14)
- STAG3L1 (STAG3 cohesin complex component like 1 (pseudogene))
- OR7E47P (olfactory receptor family 7 subfamily E member 47 pseudogene)
- CIC (capicua transcriptional repressor)
- B3GNT3 (UDP-GlcNAc:betaGal beta-1,3-N-acetylglucosaminyltransferase 3)
- PLEKHA2 (pleckstrin homology domain containing A2)
- OTUB2 (OTU deubiquitinase, ubiquitin aldehyde binding 2)
- C10orf95 (chromosome 10 open reading frame 95)
- ELP6 (elongator acetyltransferase complex subunit 6)
- IL12RB1 (interleukin 12 receptor subunit beta 1)
- HYAL2 (hyaluronidase 2)
- SPRY2 (sprouty RTK signaling antagonist 2)
- SCGB2A2 (secretoglobin family 2A member 2)
- GK3 (glycerol kinase 3)
- STARD5 (StAR related lipid transfer domain containing 5)
- KCNK12 (potassium two pore domain channel subfamily K member 12)
- SNX15 (sorting nexin 15)
- NOTCH1 (notch receptor 1)
- PODXL2 (podocalyxin like 2)
- BTF3P12 (basic transcription factor 3 pseudogene 12)
- LMNB1 (lamin B1)
- ARID3B (AT-rich interaction domain 3B)
- C1orf159 (chromosome 1 open reading frame 159)
- RPL10L (ribosomal protein L10 like)
- TCTN2 (tectonic family member 2)
- HDAC4 (histone deacetylase 4)
- DMTN (dematin actin binding protein)
- ZMAT4 (zinc finger matrin-type 4)
- STON1 (stonin 1)
- STAG3L4 (STAG3 cohesin complex component like 4 (pseudogene))
- SEMA4D (semaphorin 4D)
- ZNF639 (zinc finger protein 639)
- MRPL52 (mitochondrial ribosomal protein L52)
- DUSP13B (dual specificity phosphatase 13B)
- FGL1 (fibrinogen like 1)
- LARP6 (La ribonucleoprotein 6, translational regulator)
- AFAP1 (actin filament associated protein 1)
- CCDC25 (coiled-coil domain containing 25)
- HSD17B14 (hydroxysteroid 17-beta dehydrogenase 14)
- MID1IP1 (MID1 interacting protein 1)
- OVOL1 (ovo like transcriptional repressor 1)
- ZNF35 (zinc finger protein 35)
- USB1 (U6 snRNA biogenesis phosphodiesterase 1)
- PCNX4 (pecanex 4)
- ZNF747 (zinc finger protein 747)
- PIN1 (peptidylprolyl cis/trans isomerase, NIMA-interacting 1)
- LRFN3 (leucine rich repeat and fibronectin type III domain containing 3)
- LOC730101 (uncharacterized LOC730101)
- ZNF41 (zinc finger protein 41)
- LAMP3 (lysosome associated membrane protein 3)
- NXPE3 (neurexophilin and PC-esterase domain family member 3)
- EMID1 (EMI domain containing 1)
- WDR62 (WD repeat domain 62)
- ARHGDIB (Rho GDP dissociation inhibitor beta)
- SMPD2 (sphingomyelin phosphodiesterase 2)
- CTNNB1 (catenin beta 1)
- PHC1 (polyhomeotic homolog 1)
- B3GNT4 (UDP-GlcNAc:betaGal beta-1,3-N-acetylglucosaminyltransferase 4)
- FXYD5 (FXYD domain containing ion transport regulator 5)
- SMARCD3 (SWI/SNF related BAF chromatin remodeling complex subunit D3)
- C4BPA (complement component 4 binding protein alpha)
- ANXA2P3 (annexin A2 pseudogene 3)
- KRT15 (keratin 15)
- EPHB6 (EPH receptor B6)
- DDIT3 (DNA damage inducible transcript 3)
- UGGT2 (UDP-glucose glycoprotein glucosyltransferase 2)
- CUL9 (cullin 9)
- ZKSCAN3 (zinc finger with KRAB and SCAN domains 3)
- H4C3 (H4 clustered histone 3)
- CD80 (CD80 molecule)
- FARP2 (FERM, ARH/RhoGEF and pleckstrin domain protein 2)
- DNMT3A (DNA methyltransferase 3 alpha)
- SLC2A6 (solute carrier family 2 member 6)
- SLCO2A1 (solute carrier organic anion transporter family member 2A1)
- OTUD3 (OTU deubiquitinase 3)
- TFAP4 (transcription factor AP-4)
